# CTDP1

Organism: Homo sapiens
Source: Harmonizome dataset CM4AI KOLF21J CRISPRi Gene Perturbation Atlas
Set type: gene perturbation
Association: gene-gene perturbation associations by differential expression of gene A following perturbation of gene B
Measurement: gene expression by RNA-seq

CTD (carboxy-terminal domain, RNA polymerase II, polypeptide A) phosphatase, subunit 1. This gene encodes a protein which interacts with the carboxy-terminus of the RAP74 subunit of transcription initiation factor TFIIF, and functions as a phosphatase that processively dephosphorylates the C-terminus of POLR2A (a subunit of RNA polymerase II), making it available for initiation of gene expression. Mutations in this gene are associated with congenital cataracts, facial dysmorphism and neuropathy syndrome (CCFDN). Alternatively spliced transcript variants encoding different isoforms have been described for this gene. [provided by RefSeq, Feb 2011] (NCBI Entrez Gene Database, 9150)

Increased expression (292):
KLF12, BTLA, WNT3A, C11orf52, ACVR1C, RUNDC3B, DDN, RRAD, PEAR1, IQCJ, TMEM191C, TMEM171, CLSTN2, SLC15A5, CACNA1I, SLC16A8, CRB2, NANOS3, MOV10, MAP3K6, TSSK3, FER1L6, MYT1L, HMGCLL1, PLEKHG7,
GOLGA7, BBC3, CSRP3, TXLNB, RENBP, CARD18, TREM2, SLC26A7, PI15, CSMD3, DMRTC1B, NPIPA7, NPIPA5, ABI3BP, LRRC66, SLC44A4, DAXX, B3GNT9, MMP21, ADH4, AVP, GALR2, ATP1A4, HMX2, CSNK2A3,
SPACA5, LGR6, TMEM140, CHL1, SIGLEC1, SPOCD1, FNDC7, TFB1M, SSTR5, SIRT1, CEP19, PECAM1, ARHGEF15, ADAMTSL5, PTGER3, MBTPS2, LCN15, RGPD1, FAM229A, FNDC3A, LOC107986837, HPS6, TGDS, KIF13B, OPRM1,
PANK4, C2orf72, ZNF524, CLDN15, LDB3, AHNAK2, BCAN, SPRR2F, JADE2, SLC2A2, RDH5, SAPCD1, DEFB108B, H1-1, OR9H1, THSD8, TNS1-AS1, REELD1, SPMIP3, PVALEF, TMEM238L, SPDYE10, CFAP299, ODAPH, CCDC190,
CPLANE2, TEDC2, H1-6, ATP5ME, IMPG2, HTR3E, CXCL17, SP140, LIX1, FCGR2A, GAPDHS, FAM43B, TNFRSF1B, TSGA10IP, SVEP1, POMC, PCDHA2, GABRB2, ACOT6, COX7A1, DNAI1, CXCL16, NPNT, PRSS16, TRPA1,
CSAG3, TUBA4B, CNTN3, PTK2B, GPR87, ABHD15, BARX1, CLDN23, CDSN, MTFR1L, SLC12A1, SART3, C1QL3, IL6, CPNE5, FOXP2, UGT2B17, LUC7L, CD53, CD52, ARG1, SH2D4B, CLEC4D, ALDH3B1, KCTD21,
C22orf42, NBAS, PCDHGA8, P2RY13, VWA3A, ZNF547, FAM163A, LCN2, PDCL2, NACA2, TMEM132D, PLSCR2, DNAH10, MAN2A2, CERS3, AQP4, AQP7, CXCR5, CXCR6, DYNC2LI1, DCLK2, CDHR4, DSC3, IL11, OR5B2,
MRPS2, CDH26, MYADML2, NBPF20, TYR, MRGPRF, KCNA5, MEPE, CCDC78, SMPD2, LIF, NR1D1, PHOX2A, KLC2, SIGLEC10, DMRT1, TAS2R20, GRIN3A, PKD1, EMILIN1, PLA1A, LRRK2, PCDHA11, ZNF599, SAMD7,
SLC17A8, COL9A2, SMIM12, PDCD1LG2, FCRLB, ART3, RNF39, ZNF774, LPO, TMEM81, STOML3, PXDN, ALG11, COL12A1, PPP1R3C, PADI3, GLRA1, TGM2, MYL6, NELL1, ST18, TMPRSS15, FOXO6, NRG2, MS4A12,
LOC105378220, ITIH2, PRR29, ABCA4, PNLDC1, UPP2, MIXL1, FGF9, SNAI2, NOXRED1, FXYD6, ALDH1A1, KAT2B, RDH16, STAG1, OTX1, PTPN7, ECD, NTSR1, TMIGD3, FZD1, MRPS25, HS3ST2, ARL11, CEACAM19,
SIPA1L3, CYP46A1, CMTM4, TBC1D26, CARD6, PLA2G4B, LCP1, SKAP1, CHAT, SYTL5, MT1M, NR2E3, ABCA10, CHRM1, PCLO, DELE1, EIF2B1, SRD5A1, ERGIC1, NBPF1, SPPL2A, OLFM1, CAPZA1, PCSK4, TMEM248,
PRR7, HEATR5A, GPATCH1, TAGLN, PALLD, ACADM, KDM1B, TRAPPC3, CTSB, PHKB, MBD5, MAGEF1, BAIAP2, TMEM50A, TSBP1, NDST3, FUNDC1

Decreased expression (145):
- ABCA5 (ATP binding cassette subfamily A member 5)
- SIRT2 (sirtuin 2)
- AKR1C1 (aldo-keto reductase family 1 member C1)
- EML4 (EMAP like 4)
- CHGA (chromogranin A)
- PEX16 (peroxisomal biogenesis factor 16)
- CDKN2D (cyclin dependent kinase inhibitor 2D)
- OPRD1 (opioid receptor delta 1)
- SH2D5 (SH2 domain containing 5)
- P4HA2 (prolyl 4-hydroxylase subunit alpha 2)
- PKD1L2 (polycystin 1 like 2 (gene/pseudogene))
- IRAK4 (interleukin 1 receptor associated kinase 4)
- IPCEF1 (interaction protein for cytohesin exchange factors 1)
- TNK1 (tyrosine kinase non receptor 1)
- CCDC85A (coiled-coil domain containing 85A)
- H2BC7 (H2B clustered histone 7)
- NDUFA2 (NADH:ubiquinone oxidoreductase subunit A2)
- LUZP2 (leucine zipper protein 2)
- REM2 (RRAD and GEM like GTPase 2)
- FAM216A (family with sequence similarity 216 member A)
- MMP26 (matrix metallopeptidase 26)
- RHD (Rh blood group D antigen)
- AFF1 (ALF transcription elongation factor 1)
- NMNAT1 (nicotinamide nucleotide adenylyltransferase 1)
- LEMD1 (LEM domain containing 1)
- LONRF1 (LON peptidase N-terminal domain and ring finger 1)
- LGI4 (leucine rich repeat LGI family member 4)
- ARRDC4 (arrestin domain containing 4)
- ADAMTSL2 (ADAMTS like 2)
- FGFR3 (fibroblast growth factor receptor 3)
- RTN2 (reticulon 2)
- ZEB2 (zinc finger E-box binding homeobox 2)
- MAGEA4 (MAGE family member A4)
- TAF15 (TATA-box binding protein associated factor 15)
- ZMYM6 (zinc finger MYM-type containing 6)
- GTF2IRD2 (GTF2I repeat domain containing 2)
- SF3B6 (splicing factor 3b subunit 6)
- HTRA1 (HtrA serine peptidase 1)
- PLEKHA2 (pleckstrin homology domain containing A2)
- ZIC2 (Zic family zinc finger 2)
- BGN (biglycan)
- MARS1 (methionyl-tRNA synthetase 1)
- TMEM94 (transmembrane protein 94)
- CARMIL3 (capping protein regulator and myosin 1 linker 3)
- LOC124902694 (uncharacterized LOC124902694)
- SPMIP8 (sperm microtubule inner protein 8)
- ANKRD13A (ankyrin repeat domain 13A)
- C3 (complement C3)
- ORC4 (origin recognition complex subunit 4)
- RBPJ (recombination signal binding protein for immunoglobulin kappa J region)
- CD9 (CD9 molecule)
- PPP1R15A (protein phosphatase 1 regulatory subunit 15A)
- PLEKHO2 (pleckstrin homology domain containing O2)
- LIPI (lipase I)
- SCN4A (sodium voltage-gated channel alpha subunit 4)
- LYSMD2 (LysM domain containing 2)
- TMEM231 (transmembrane protein 231)
- SUMO4 (small ubiquitin like modifier 4)
- DEPTOR (DEP domain containing MTOR interacting protein)
- PPP2R1A (protein phosphatase 2 scaffold subunit Aalpha)
- SLC9A9 (solute carrier family 9 member A9)
- ATP2B2 (ATPase plasma membrane Ca2+ transporting 2)
- TZMP1 (transition zone microprotein 1)
- ARHGAP21 (Rho GTPase activating protein 21)
- ZFPM1 (zinc finger protein, FOG family member 1)
- DNAJC16 (DnaJ heat shock protein family (Hsp40) member C16)
- CCDC74B (coiled-coil domain containing 74B)
- NUTM1 (NUT midline carcinoma family member 1)
- TP53BP1 (tumor protein p53 binding protein 1)
- LHFPL3 (LHFPL tetraspan subfamily member 3)
- HSD17B14 (hydroxysteroid 17-beta dehydrogenase 14)
- LETM2 (leucine zipper and EF-hand containing transmembrane protein 2)
- CERS2 (ceramide synthase 2)
- AMMECR1L (AMMECR1 like)
- ZNF57 (zinc finger protein 57)
- ALDH1L1 (aldehyde dehydrogenase 1 family member L1)
- ACO1 (aconitase 1)
- MTIF2 (mitochondrial translational initiation factor 2)
- CD248 (CD248 molecule)
- PPP3CC (protein phosphatase 3 catalytic subunit gamma)
- SAP30 (Sin3A associated protein 30)
- OBSCN (obscurin, cytoskeletal calmodulin and titin-interacting RhoGEF)
- TM4SF18 (transmembrane 4 L six family member 18)
- MAGEL2 (MAGE family member L2)
- THRA (thyroid hormone receptor alpha)
- GTF2H1 (general transcription factor IIH subunit 1)
- VSNL1 (visinin like 1)
- ARFRP1 (ARF related protein 1)
- TRMU (tRNA mitochondrial 2-thiouridylase)
- MROH8 (maestro heat like repeat family member 8)
- NDNF (neuron derived neurotrophic factor)
- CLK2 (CDC like kinase 2)
- DCLRE1B (DNA cross-link repair 1B)
- SLC51A (solute carrier family 51 member A)
- MEIOB (meiosis specific with OB-fold)
- REEP6 (receptor accessory protein 6)
- PRIMA1 (proline rich membrane anchor 1)
- GTF2H2C (GTF2H2 family member C)
- GATM (glycine amidinotransferase)
- RARRES1 (retinoic acid receptor responder 1)
- TTL (tubulin tyrosine ligase)
- POLH (DNA polymerase eta)
- IGF2BP1 (insulin like growth factor 2 mRNA binding protein 1)
- SELENBP1 (selenium binding protein 1)
- RHOH (ras homolog family member H)
- MAP3K7 (mitogen-activated protein kinase kinase kinase 7)
- SMOX (spermine oxidase)
- MTHFSD (methenyltetrahydrofolate synthetase domain containing)
- SLC25A28 (solute carrier family 25 member 28)
- PUS3 (pseudouridine synthase 3)
- NAP1L2 (nucleosome assembly protein 1 like 2)
- MAGI1 (membrane associated guanylate kinase, WW and PDZ domain containing 1)
- ZMYND11 (zinc finger MYND-type containing 11)
- ATAT1 (alpha tubulin acetyltransferase 1)
- CASP10 (caspase 10)
- PIK3AP1 (phosphoinositide-3-kinase adaptor protein 1)
- SUN2 (Sad1 and UNC84 domain containing 2)
- KIFC3 (kinesin family member C3)
- PSMB9 (proteasome 20S subunit beta 9)
- ADCY10 (adenylate cyclase 10)
- ASTN2 (astrotactin 2)
- ACADS (acyl-CoA dehydrogenase short chain)
- PHETA2 (PH domain containing endocytic trafficking adaptor 2)
- ZCCHC10 (zinc finger CCHC-type containing 10)
- ARPIN (actin related protein 2/3 complex inhibitor)
- MYRF (myelin regulatory factor)
- CCT7 (chaperonin containing TCP1 subunit 7)
- SGSH (N-sulfoglucosamine sulfohydrolase)
- ZNF468 (zinc finger protein 468)
- FBP2 (fructose-bisphosphatase 2)
- MIEF2 (mitochondrial elongation factor 2)
- SLC16A3 (solute carrier family 16 member 3)
- GANC (glucosidase alpha, neutral C)
- C3orf70 (chromosome 3 open reading frame 70)
- CHAC1 (ChaC glutathione specific gamma-glutamylcyclotransferase 1)
- H3-3A (H3.3 histone A)
- DEDD (death effector domain containing)
- COA4 (cytochrome c oxidase assembly factor 4 homolog)
- METTL26 (methyltransferase like 26)
- KLHL20 (kelch like family member 20)
- PA2G4 (proliferation-associated 2G4)
- FGD4 (FYVE, RhoGEF and PH domain containing 4)
- JADE1 (jade family PHD finger 1)
- COX18 (cytochrome c oxidase assembly factor COX18)
- EFCAB11 (EF-hand calcium binding domain 11)
